Gene list: Hesperidin_SNU-1
Species: Homo sapiens
Database: Harmonizome dataset Tahoe Therapeutics Tahoe 100M Perturbation Atlas
Description: Hesperidin perturbation in SNU-1 cell line (Tahoe Therapeutics)
Set type: drug perturbation
Association: gene-drug perturbation associations by differential expression of gene following drug perturbation
Measurement: gene expression by RNA-seq

Increased expression (100):
- ZNF292 (zinc finger protein 292)
- HSP90B1 (heat shock protein 90 beta family member 1)
- SSBP2 (single stranded DNA binding protein 2)
- RBPJ (recombination signal binding protein for immunoglobulin kappa J region)
- NFAT5 (nuclear factor of activated T cells 5)
- EML4 (EMAP like 4)
- PCBP2 (poly(rC) binding protein 2)
- ERO1A (endoplasmic reticulum oxidoreductase 1 alpha)
- TFG (trafficking from ER to golgi regulator)
- ECT2 (epithelial cell transforming 2)
- SRP54 (signal recognition particle 54)
- QKI (QKI, KH domain containing RNA binding)
- NUP58 (nucleoporin 58)
- PABPC1 (poly(A) binding protein cytoplasmic 1)
- BIRC6 (baculoviral IAP repeat containing 6)
- MLLT10 (MLLT10 histone lysine methyltransferase DOT1L cofactor)
- GOLGA4 (golgin A4)
- TXNIP (thioredoxin interacting protein)
- KMT2E (lysine methyltransferase 2E (inactive))
- NPM1 (nucleophosmin 1)
- MATR3 (matrin 3)
- DSTN (destrin, actin depolymerizing factor)
- ELOVL5 (ELOVL fatty acid elongase 5)
- NCKAP1 (NCK associated protein 1)
- VMP1 (vacuole membrane protein 1)
- LCORL (ligand dependent nuclear receptor corepressor like)
- WAC (WW domain containing adaptor with coiled-coil)
- B2M (beta-2-microglobulin)
- PPP2R2A (protein phosphatase 2 regulatory subunit Balpha)
- PSME4 (proteasome activator subunit 4)
- RAB6A (RAB6A, member RAS oncogene family)
- P4HB (prolyl 4-hydroxylase subunit beta)
- AKAP9 (A-kinase anchoring protein 9)
- RNF145 (ring finger protein 145)
- HELZ (helicase with zinc finger)
- ADAM10 (ADAM metallopeptidase domain 10)
- KDM6A (lysine demethylase 6A)
- ZMYM2 (zinc finger MYM-type containing 2)
- MKLN1 (muskelin 1)
- XPO1 (exportin 1)
- DENND4A (DENN domain containing 4A)
- PPP3CA (protein phosphatase 3 catalytic subunit alpha)
- RLF (RLF zinc finger)
- RBM25 (RNA binding motif protein 25)
- TRA2A (transformer 2 alpha homolog)
- CCNL1 (cyclin L1)
- NAMPT (nicotinamide phosphoribosyltransferase)
- USP3 (ubiquitin specific peptidase 3)
- NEK7 (NIMA related kinase 7)
- PDIA6 (protein disulfide isomerase family A member 6)
- SMC3 (structural maintenance of chromosomes 3)
- NPEPPS (aminopeptidase puromycin sensitive)
- SRPK2 (SRSF protein kinase 2)
- ARID4B (AT-rich interaction domain 4B)
- RIOK3 (RIO kinase 3)
- DYRK1A (dual specificity tyrosine phosphorylation regulated kinase 1A)
- STAG2 (STAG2 cohesin complex component)
- PDS5B (PDS5 cohesin associated factor B)
- FXR1 (FMR1 autosomal homolog 1)
- COPA (coat protein complex I subunit alpha)
- KIF5B (kinesin family member 5B)
- ANXA1 (annexin A1)
- PCM1 (pericentriolar material 1)
- PTGES3 (prostaglandin E synthase 3)
- HSP90AB1 (heat shock protein 90 alpha family class B member 1)
- DSCAM (DS cell adhesion molecule)
- PUM2 (pumilio RNA binding family member 2)
- SKIC3 (SKI3 subunit of superkiller complex)
- SMARCC1 (SWI/SNF related BAF chromatin remodeling complex subunit C1)
- TOP2A (DNA topoisomerase II alpha)
- NBAS (NBAS subunit of NRZ tethering complex)
- UBA6 (ubiquitin like modifier activating enzyme 6)
- RYBP (RING1 and YY1 binding protein)
- PRRC1 (proline rich coiled-coil 1)
- PIAS1 (protein inhibitor of activated STAT 1)
- FNDC3B (fibronectin type III domain containing 3B)
- GPCPD1 (glycerophosphocholine phosphodiesterase 1)
- NCOR1 (nuclear receptor corepressor 1)
- SEMA3A (semaphorin 3A)
- ZFAND3 (zinc finger AN1-type containing 3)
- KPNB1 (karyopherin subunit beta 1)
- RAD21 (RAD21 cohesin complex component)
- TOP2B (DNA topoisomerase II beta)
- RAD23B (RAD23 nucleotide excision repair protein B)
- INSIG2 (insulin induced gene 2)
- CENPF (centromere protein F)
- CCDC88A (coiled-coil and HOOK domain protein 88A)
- AP1G1 (adaptor related protein complex 1 subunit gamma 1)
- SCAF11 (SR-related CTD associated factor 11)
- STRN3 (striatin 3)
- CNOT6L (CCR4-NOT transcription complex subunit 6 like)
- HSPA9 (heat shock protein family A (Hsp70) member 9)
- WSB1 (WD repeat and SOCS box containing 1)
- HILPDA (hypoxia inducible lipid droplet associated)
- PFN1 (profilin 1)
- NKTR (natural killer cell triggering receptor)
- CYP51A1 (cytochrome P450 family 51 subfamily A member 1)
- MIER1 (MIER1 transcriptional regulator)
- P4HA1 (prolyl 4-hydroxylase subunit alpha 1)
- KMT2C (lysine methyltransferase 2C)

Decreased expression (100):
GAPDH PDE4D B3GALT1 SCD FLNB AHNAK HSPA5 PYGB GLI2 TPT1 ARL4C EZR BMP10 LOC112694756 EGFR TXNRD1 ENOX1 AGAP1 CCND1 ATP9B DUSP4 RPS27A EEF2 EFNA5 TMSB4X
RPL35A SLC7A1 ACTG1 FOXP1 IMMP2L LDHA RPS8 RPL34 NPAS2 VCL RPL26 GCNT1 NFE2L2 HDAC9 GLI3 UBC ZBTB20 SERPINB6 RPL31 PKM RPL4 TAS2R14 GBE1 TMSB10 TEAD1
PTMA TM4SF1 HEG1 ZEB1 RHOA S100A4 MAPK8 RPS6 RPL37A RRBP1 NCEH1 SMYD3 PRRC2B APP HDLBP SAMD4A MYO5A RPL12 GNAS BMP2K NBEA RPL19 MYO5C SDK1 ZMYND8
DOCK3 R3HDM2 FBLN2 ONECUT2 CD55 S100A6 IGF2R RACK1 IFI16 GALNT5 MTHFD1L ALDH1A2 RPL35 SPRY4 RPL9 SLC7A11 RPLP2 RPL32 PDGFC RPS24 RPS13 PHF3 KANK1 ATRN EXT1
